Organism: Homo sapiens
Source: Harmonizome dataset LINCS L1000 CMAP Chemical Perturbation Consensus Signatures
Set type: small molecule perturbation
Association: gene-small molecule associations by differential expression of gene following small molecule perturbation
Measurement: gene expression by L1000 assay

Increased expression (20):
MAP7, PRKCH, NSDHL, FDPS, EPHB2, MVD, DHCR7, INSIG1, SCD, ACAT2, TBC1D8, SREBF2, IDI1, HOOK2, LSS, HSD17B7, RBKS, MSMO1, SQLE, RAPSN

Decreased expression (7):
PGAM1 GRM6 NFATC3 C2orf72 ADCY10 MAGEA11 LTB

Set: BRD-K32605311
